CPC006 NCIH2073 6H-16-hydroxytriptolide-0.08
Homo sapiens, Enrichr library LINCS L1000 Chem Pert

Set type: genes differentially expressed after treatment with a drug or compound
Resource: https://clue.io/

Up-regulated or higher (77):
- ACAA2 (acetyl-CoA acyltransferase 2)
- ACOX1 (acyl-CoA oxidase 1)
- AFF1 (ALF transcription elongation factor 1)
- ALG8 (ALG8 alpha-1,3-glucosyltransferase)
- ANKRD2 (ankyrin repeat domain 2)
- APMAP (adipocyte plasma membrane associated protein)
- APRT (adenine phosphoribosyltransferase)
- ASAP2 (ArfGAP with SH3 domain, ankyrin repeat and PH domain 2)
- ASS1 (argininosuccinate synthase 1)
- ATP6V0A1 (ATPase H+ transporting V0 subunit a1)
- ATXN2L (ataxin 2 like)
- BBIP1 (BBSome interacting protein 1)
- BCKDHB (branched chain keto acid dehydrogenase E1 subunit beta)
- BTF3P11 (basic transcription factor 3 pseudogene 11)
- BTN3A2 (butyrophilin subfamily 3 member A2)
- CA4 (carbonic anhydrase 4)
- CAPN10 (calpain 10)
- CASP2 (caspase 2)
- CCND2 (cyclin D2)
- CDC14A (cell division cycle 14A)
- CLCN4 (Cl-/H+ antiporter 4)
- COL4A3 (collagen type IV alpha 3 chain)
- CXXC1 (CXXC finger protein 1)
- DDB2 (damage specific DNA binding protein 2)
- DNAJC6 (DnaJ heat shock protein family (Hsp40) member C6)
- DNAJC9 (DnaJ heat shock protein family (Hsp40) member C9)
- DPT (dermatopontin)
- ENDOD1 (endonuclease domain containing 1)
- FEN1 (flap structure-specific endonuclease 1)
- GFRA3 (GDNF family receptor alpha 3)
- GNL3L (G protein nucleolar 3 like)
- GOLGA1 (golgin A1)
- HACD3 (3-hydroxyacyl-CoA dehydratase 3)
- HERC6 (HECT and RLD domain containing E3 ubiquitin protein ligase family member 6)
- HNRNPA3 (heterogeneous nuclear ribonucleoprotein A3)
- HUNK (hormonally up-regulated Neu-associated kinase)
- ID3 (inhibitor of DNA binding 3)
- ID4 (inhibitor of DNA binding 4)
- IDH3A (isocitrate dehydrogenase (NAD(+)) 3 catalytic subunit alpha)
- IFT81 (intraflagellar transport 81)
- IGHM (immunoglobulin heavy constant mu)
- IL12A (interleukin 12A)
- ITCH (itchy E3 ubiquitin protein ligase)
- ITGB5 (integrin subunit beta 5)
- ITIH4 (inter-alpha-trypsin inhibitor heavy chain 4)
- JUN (Jun proto-oncogene, AP-1 transcription factor subunit)
- KCNA2 (potassium voltage-gated channel subfamily A member 2)
- KCND3 (potassium voltage-gated channel subfamily D member 3)
- KLHL20 (kelch like family member 20)
- LEPR (leptin receptor)
- LINC03124 (long independently transcribed non-coding RNA 3124)
- MFNG (MFNG O-fucosylpeptide 3-beta-N-acetylglucosaminyltransferase)
- NPHS1 (NPHS1 adhesion molecule, nephrin)
- NR0B1 (nuclear receptor subfamily 0 group B member 1)
- P2RY14 (purinergic receptor P2Y14)
- P2RY2 (purinergic receptor P2Y2)
- PPFIBP2 (PPFIB scaffold protein 2)
- PPIA (peptidylprolyl isomerase A)
- PTGDR (prostaglandin D2 receptor)
- RAB3GAP2 (RAB3 GTPase activating non-catalytic protein subunit 2)
- RASGRF1 (Ras protein specific guanine nucleotide releasing factor 1)
- RBCK1 (RANBP2-type and C3HC4-type zinc finger containing 1)
- RETREG2 (reticulophagy regulator family member 2)
- SIRT3 (sirtuin 3)
- ST3GAL5 (ST3 beta-galactoside alpha-2,3-sialyltransferase 5)
- TBX2 (T-box transcription factor 2)
- TCF12 (transcription factor 12)
- TGM3 (transglutaminase 3)
- TP53AIP1 (tumor protein p53 regulated apoptosis inducing protein 1)
- USP22 (ubiquitin specific peptidase 22)
- YIPF1 (Yip1 domain family member 1)
- ZNF787 (zinc finger protein 787)
- ZNHIT3 (zinc finger HIT-type containing 3)
- ZSCAN12 (zinc finger and SCAN domain containing 12)
- ZSCAN16 (zinc finger and SCAN domain containing 16)
- ZYX (zyxin)
- ZZEF1 (zinc finger ZZ-type and EF-hand domain containing 1)

Down-regulated or lower (118):
ASRGL1 GJB3 GLO1 PLSCR2 BSPRY CREM SLC29A1 COL10A1 KIF2C SH3BP5 SERPINB13 BCAT2 CORO1A EIF4A1 HROB CALU NREP GOLGB1 TCERG1 FCER1G NPEPL1 PODXL RREB1 REEP4 OPLAH
ZNF586 GOLGA2 RFX1 APEH RNASEH2A PLXDC1 HUS1 CLDN7 OSGIN1 BAHCC1 SLC30A10 PSMD9 CREBBP EML3 SCARB1 PLP1 RPA1 AOX1 IL21R PLXNB1 AURKA IGF2R SOX11 CSPP1 SRPK3
SRGN PLS3 ATP2C1 MPC2 SRC HLTF SQLE PLOD2 HOXD11 NUP214 BIN1 CD4 DAXX IFNA2 TMEM109 SPAG7 C5 KLHL21 CDKN1C MTCL1 POU5F1P4 EHD1 HAND2 RIMS2 FKBP4
RPL18 PLSCR4 RFPL2 ENOPH1 CDC6 BNC2 SLC38A6 B3GALT1 CREBZF ABCG1 PHGDH RPN1 XBP1 PHKB ASGR1 SLC38A7 HLF AP3S2 AQP8 ARL3 ARHGAP25 CDC42BPA ASB1 DMP1 SPPL2B
FBXO11 DNAH9 NQO2 GDI2 PTK2B SOD2 PLXNA1 STAT5B SNAPC3 CRB1 COPZ2 ERGIC3 NPC1 KPNB1 ADH5 SPINK2 AASS CTF1
